# Perindopril (erbumine)_A498

Organism: Homo sapiens
Source: Harmonizome dataset Tahoe Therapeutics Tahoe 100M Perturbation Atlas
Set type: drug perturbation
Association: gene-drug perturbation associations by differential expression of gene following drug perturbation
Measurement: gene expression by RNA-seq

Perindopril (erbumine) perturbation in A498 cell line (Tahoe Therapeutics)

Increased expression (100):
SERPINE1, MDM2, ATP13A3, PABPC1, PTBP3, PTK2, FAT1, KMT2C, NAMPT, MYH9, NR3C1, FNDC3B, MSN, GOLGA4, ADAM17, RB1CC1, ZCCHC7, SBF2, ZFAND3, UGCG, TXNRD1, WDR43, AKT3, ACBD3, EEF2,
COG5, PALS2, PLK2, ARRDC3, ZFP36L1, PRRC2C, PSME4, UBE2H, ITGAV, AKAP9, SP3, WAC, KMT2E, TTC3, ADAM10, HNRNPDL, GLS2, UBA6, NPM1, KDM6A, SRPK2, RIC1, LDHA, ADAM9, CADM1,
ECPAS, HELZ, LUC7L2, PALM2AKAP2, VCAM1, MAP3K2, DSTN, PTEN, PUM2, USP3, ANKRD17, PTPRJ, ANKRD33B, CHD1, VEGFA, PCBP2, FXR1, ACTR3, TFG, CLTC, DYRK1A, UBR5, NRIP1, WASL, CLINT1,
TPM3, CCNL1, YWHAG, SKAP2, RTN4, CNOT1, RASA2, LRRFIP2, MBNL1, CPEB2, EPS8, NUP58, PHC3, MARCHF6, AVL9, STOM, CXCL2, SPAG9, SRRM2, SEPTIN9, KTN1, SPARC, ABCA1, NCKAP1, GPRC5A

Decreased expression (100):
HSPA5, TMSB10, GAPDH, ZC3HAV1, CXCL8, HLA-B, TPT1, HSP90B1, RRBP1, VIM, FTL, RIGI, PARP14, HNRNPA2B1, AHNAK, LOC112694756, RPLP1, DCBLD2, HSPB1, PDIA4, RNF213, CAVIN1, RPL35A, FRMD4A, RPL19,
CP, GPC6, VCL, SP100, IGFBP3, CD44, SQSTM1, ITGA3, IFIT2, RPS24, INTS6, CUX1, RPL23, RPL34, HLA-C, CALR, RPL28, S100A10, UBC, IFIH1, HLA-E, GNAS, KCNMA1, ASPH, RPS27A,
CTSD, DIAPH3, RPS8, TSHZ2, SCD, ACTG1, APOL1, IFI16, RPS21, HMGB1, HSP90AA1, ARF1, KIRREL3, CRK, CKAP4, COTL1, RPS20, HM13, HDAC9, HLA-A, IFIT3, RPL38, RPLP2, EXT1, CANX,
IFI44L, EXOC4, IFITM3, RPS19, FRMD5, MARCKS, ARL4C, RRM2, LGALS1, OASL, SAMD9, UGDH, MX1, CAP1, COL4A2, TTC28, LMNA, PGK1, PDE4D, S100A11, OAS2, CAV1, RPL12, IMMP2L, SLC16A3
